# POLR2M

Organism: Homo sapiens
Source: Harmonizome dataset CM4AI KOLF21J CRISPRi Gene Perturbation Atlas
Set type: gene perturbation
Association: gene-gene perturbation associations by differential expression of gene A following perturbation of gene B
Measurement: gene expression by RNA-seq

polymerase (RNA) II (DNA directed) polypeptide M. This gene encodes a subunit of a specific form of RNA polymerase II termed Pol II(G). The encoded protein may act as a negative regulator of transcriptional activation by the Mediator complex. Alternative splicing results in multiple transcript variants. There is a pseudogene for this gene on chromosome 4. Readthrough transcription between this gene and the neighboring upstream gene MYZAP (myocardial zonula adherens protein) is represented with GeneID 145781. [provided by RefSeq, Oct 2013] (NCBI Entrez Gene Database, 81488)

Increased expression (233):
IL22RA2, WT1, CDKN2B, PAX3, MUSK, GABRA6, ASPA, TNFSF13, NUGGC, ARSA, PERM1, CLEC19A, CCNB3, SPINK6, PRICKLE4, DNASE1L2, PCDHB4, TNNT3, CASP4, ECEL1, RIMBP2, TCHH, REN, ANKRD34A, PTGFR,
MYO1A, SPACA4, MPP4, TLDC2, DDX53, ERAP2, BTBD16, ST8SIA4, HRG, CORO6, IL2RA, BFSP2, CYP4F12, ABCG5, RGPD3, CRH, OC90, LGI1, COL15A1, WNT8A, SETSIP, CD34, PDE6C, DRC5, EOLA1,
ANGPTL8, PNMA8B, SELE, ARID1B, LTB4R2, ADGRG3, KRT86, BDKRB2, TBXT, CFAP157, DIPK1C, PNMA6F, WASL-DT, DEFB109B, CIBAR2, H2BW2, H2BW1, H1-8, ITPRID1, H2AP, WNT16, DOK7, SPATA22, ACTL10, OR2A7,
DNAI1, DPF3, USH1G, OVGP1, NDRG1, RNF17, UPK3A, RBM34, RAB44, PRB2, IMPG1, HTR3C, GATA2, BEST3, STARD6, OOSP1, CDKN2A, KLRF2, TLE4, CD5, PDCD10, GLOD5, MAP3K19, PRM1, GML,
SLC6A17, SPINK8, TREH, CLEC4C, IRGM, RANBP3L, CRYBB3, HHLA2, HSPB9, GPR50, OR9Q1, SEMG1, ZNF132, KRTAP5-11, GAB4, OTC, SYNE3, KLHL6, EMP1, CAGE1, RSPH10B, IP6K3, AKR7A3, NKX6-3, NMBR,
FAIM2, SERPINB4, OTP, CPN2, LMX1B, TMEM168, PDCD1LG2, COL9A2, TTC9B, CRHR1, EIF4E1B, PRDM9, GTF2A1L, KLK5, SPATA9, CHIT1, CALR3, MESP1, LY6G6C, AGR2, PRR15L, NUTM2G, AQP1, PADI1, GLRA1,
PSORS1C1, ALLC, VTCN1, PSMA8, POTEI, LRRC31, PRAM1, ADAM20, PRG2, CLEC2B, IHH, TMIGD3, CLEC2A, IRX1, PASD1, IL37, TMEM191B, CHAD, GABRQ, C19orf84, ADGRE5, ADCY7, LY6G5B, SH3BGRL2, ZNF454,
PCDHGA10, PPTC7, LONRF2, FKBP6, TMPRSS13, WWC1, MAGEF1, ZAN, INHBA, CCDC47, HS2ST1, POTEJ, SPI1, STPG4, PODXL, TMX3, ZDHHC9, TTC7B, ABCD3, CHD2, FBLN2, PATL1, ZNF146, ANK2, KIF17,
MMP17, PLXNB1, PRPF18, PTTG1, RPP21, CCDC62, NPM2, C3, TTC21A, ADAM23, ZFTA, FEM1A, S100A11, RFWD3, MTERF1, SAMD3, SVIP, MRPL41, NKAP, HEMK2, SPOCK1, MED12L, NPR2, ATP13A3, EFNB2,
LYRM9, TAF4B, DENND2B, BTG2, IQCN, TRAM1L1, EBF4, LEKR1

Decreased expression (129):
GHDC, SCUBE2, TAPBPL, IPO13, IL32, EMILIN3, ARHGEF15, FAXC, TDP1, CD53, SLC47A2, TAF5L, FSTL5, ENDOD1, SPATC1, RAB3GAP1, CFAP410, CRADD, PLB1, EARS2, FAM178B, ZNF524, ZNF678, NF1, HDAC6,
PAG1, OXSM, SAXO5, GGN, ATP5MGL, LANCL3, GJA5, SPMIP2, PLA2G4D, CHTF8, FLACC1, TMEM229A, DNAJC5G, MBLAC1, HORMAD2, UBE2QL1, TMEM100, MFAP5, XKR3, AVPR1B, NMUR2, CHRNA10, MYOCOS, LBHD1, HCLS1,
MUC16, SH2D4B, CTXN2, MEIS2, LRRN4, SIDT1, SKIC8, SYNGAP1, MMADHC, UPK3B, CST6, VSTM4, GPRASP1, LRRC75A, CLIC2, CPN1, CYP2F1, CCDC121, MSL1, SLC38A1, MOV10, LONRF1, PIM1, ENSA, STAC3,
ETFBKMT, TACO1, RAB11FIP1, ZMYM2, HDDC2, MPC1, MRPL54, DXO, FLT3, CHRNA3, FAM8A1, RICTOR, SLC38A2, C22orf15, PLS3, TMEM201, CCDC110, ACTG1, SOX4, C12orf56, EAPP, PSAP, ACTG2, ZNF511, ERMAP,
GTSE1, CFAP144, SLC25A15, TMEM185B, TTYH2, EIF4EBP1, SIRPA, GABRA2, TSR2, SLC39A3, MRPL1, OXNAD1, ECT2L, KCTD19, PEX11G, VAMP5, IRF7, WBP4, CDON, CPSF1, COG7, UBE2Q2, RPL6, FDPS, TMEM160,
JAK3, PSD4, CEACAM19, JDP2
